Set: Mosapride-30 mg/kg in CMC-Rat-Intestine-5d
Species: Rattus norvegicus
Database: Enrichr library DrugMatrix
Set type: genes differentially expressed in rat or human cells and tissues after a compound
Resource: https://ntp.niehs.nih.gov/drugmatrix/

Up-regulated or higher (300):
Abhd14b, Abhd17c, Abhd6, Acox1, Acp5, Acta2, Acy1, Adh1c, Ak3, Akr1a1, Akr1b15, Akr1c14, Akr7a3, Akt1, Anpep, Anxa5, Apoa1, Apobec1, Arf4, Arfgap3, Arhgap27, Arl8b, As3mt, Atp1b1, Atp2b1,
Atp5f1a, Atp5f1d, Atp5mf, Atp5pb, Bcap31, Bcas1, Bsg, C1qb, C1qbp, C1qc, Ca2, Calm3, Camk2b, Canx, Cav1, Ccdc47, Cd63, Cd74, Cdh17, Cdhr5, Cela1, Cert1, Cfl1, Cgref1, Cipc,
Cldn3, Cldn7, Clps, Clta, Cltc, Cndp1, Cnn1, Coa5, Col6a1, Col6a3, Copa, Copb2, Copg1, Cox5a, Cpa1, Cpd, Cpped1, Cr1l, Cs, Csrp1, Ctbp1, Ctsc, Ctss, Cyb5a, Cycs,
Cyp17a1, Cyp3a9, Dcn, Dgat1, Dgat2, Dnpep, Dpp4, Dsp, Dstn, Dync1i2, Dynll1, Dyrk2, Si, Eef2, Eln, Emc3, Enpep, Enpp3, Epcam, Eps8, Eps8l2, Ethe1, Etnk1, Ezr, Fabp1,
Fam120a, Fam162a, Fat1, Fblim1, Fbxw11, Fhl1, Furin, Fut8, Fxyd3, Gda, Glmp, Golga4, Golm1, Gpx2, Grik5, Gsta2, H1f0, Hadh, Hand1, Herpud1, Hipk1, Hnrnpa1, Hnrnpf, Hp1bp3, Hpgd,
Hsd17b2, Hspa5, Ifngr1, Igfbp3, Igfbp5, Inpp5b, Itgb1, Itpr3, Itprid2, Ivns1abp, Jup, Kank1, Kdelr2, Klf4, Klf5, Lad1, Lamp1, Lamp2, Ldha, Ldhal1, Lgals3, Litaf, LOC120101643, LOC120102456, LOC366772,
Lrpprc, Ltbp4, Maf, Mapk6, Mavs, Mcrip2, Mdh2, Mgp, Mpnd, Mpp1, Msmo1, Muc13, Muc17, Muc2, Mxd4, Myadm, Myh11, Myh9, Ndrg1, Ndufb10, Ndufs7, Nedd4, Nedd4l, Net1, Nfib,
Nherf1, Nomo1, Nop53, Npm1, Nqo1, Os9, Oxa1l, P4hb, Pabir1, Papss2, Pcbp1, Pdia3, Pdlim1, Pgc, Pgk1, Pigr, Plac8, Plec, Plekha1, Plet1, Plpp3, Pmm2, Pnpla2, Pon2, Ppp2ca,
Ppp2r1b, Prdx1, Prkar2a, Psma1, Ptgr1, Ptpn11, Pts, Pttg1ip, Rab11b, Rab6a, Rack1, Reep6, Rere, Rfk, Rhog, Rnase4, Rnasek, Rnasel, Rnf10, Rnf5, Rpl10, Rpl10a, Rpl23, Rpl29, Rpl32,
Rps11, Rps19, Rps20, Rpsa, Rrbp1, RT1-Da, S100g, Scarb1, Sdcbp, Sdf4, Sec31a, Secisbp2l, Serp1, Sft2d2, Slc13a2, Slc22a18, Slc25a10, Slc25a3, Slc2a2, Slc39a4, Slc40a1, Slc4a4, Smad5, Snw1, Snx3,
Son, Xdh, Sparc, Sptbn1, Sqor, Srsf5, Ssr2, Stard7, Stt3b, Suclg1, Sulf2, Sult2b1, Tagln, Tagln2, Taldo1, Tff1, Tfg, Tgoln2, Tln1, Tm4sf4, Tmbim6, Tmed10, Tmed2, Tmem176a, Tnip1,
Tns1, Tpcn1, Tpm4, Tppp3, Tpt1, Trak1, Trim2, Trim28, Tsc22d1, Tsc22d4, Tspan3, Tspan8, Ucp2, Ugdh, Unc5a, Uqcrc2, Uqcrh, Vdac2, Wbp2, Ybx1, Ypel3, Ywhah, Zbtb7a, Zc3h15-ps3, Zg16

Down-regulated or lower (300):
Sert1, Otud4, Mvd, Zfp707l1, Luc7l2, Psmb10, Rbm10, ARD1, Pmvk, Clk4, Mrpl16, Tmem14c, Polr2g, Selenoh, Use1, Sf3b2, Rpl13a, Usp3, Ppp1ca, Gars1, Oas1k, Ggh, Apoo, Ubl4a, Sms,
Cox7a2l, Cmss1, S100a4, Lage3, Nxt1, Ube2v2, Pitpnb, Rab17, Dapk1, Plekhf1, Dennd6a, Sar1b, Papss1, Adora3, Pfdn5, Aamdc, Vamp5, Hmga2, Mrpl15, Fcgrt, Rps15, Atp5mc3, Gnb1, Cdk1, Ubl3,
Tmpo, Cisd1, Dus1l, Mrps23, Calml4, Hnrnpm, Ankrd10, Lsm14a, Gdi2, Rpl12, Phb2, Emc2, Pdcd6ip, Ppp4r3a, Dpyd, Bzw2, Rpl21, Mrps7, Sertad1, Itpa, Pecr, Acaa2, Cdc50a, Ran, Snrnp27,
Cib1, Rpl6, Cdc50b, Mrpl28, Rnpep, C18h18orf32, Acadl, Fbxl3, Timm8a1, Eif2s1, Baat, Abcb6, Pex39, Mrpl41, Ythdf3, Chst10, Mesd, Commd6, Txndc12, Crb3, Sdhd, Tacr1, Tcp1, S100a13, RGD1561181,
Rhoc, Sub1, Ghdc, Scoc, Cfap20, Kifc1, Atp6v0b, Rbis, Uso1, Cops4, Tff3, Skap2, Prkci, Eif3g, Vps51, Tbca, Psmb4, Fabp2, Itm2c, Dusp11, Taf11, Nifk, Ntmt1, Guk1, Rps17,
Ccdc126, Nptxr, G3bp2, Ciao2a, Rbp1, Nubp1, Prps1, Psmd2, Scn4a, Tmem256, Inhbe, Ndufaf8, Ube2l6, Cnih4, S100a16, Mrps35, Erlin1, Lsm5, Arl6ip5, Pdcd2, Faap24, Paxx, Kgd4, Pop5, Nme1,
Hopx, Cox14, Dram2, Pkig, Adprs, Mrps5, Polr1h, Btf3, Cxcl12, Mmp2, Ephx2, Hrg, Arhgdib, Rps3a, Aadac, Dmac1, Hspa8, Mgat3, Fbxo9, Yrdc, Psmb9, Tmem147, Naxe, Cmbl, Rps6,
C1h11orf98, Fam98a, Bola1, Glod5, Vps36, Mag, Ddc, Urod, Cope, Brox, Coq7, Klc4, Stmn1, Cox7b, Dnajc15, Nsun2, Bloc1s2, Ddx27, Cstb, Mrpl53, Banf1, Mrps25, Wdr12, Capn15, Siral1,
Brk1, Psmb3, Prpf4b, Psma6, Khk, Selenof, Ndufb11, Uqcc2, Timm10, Fbl, Map4k3, Ltap1, Pigu, Yipf1, Vps29, Psma5, Gstp1, Sdhb, Erap1, Txn1, Samm50, Dnajc24, Pfdn1, Tyrobp, Bola3,
Zfand6, Trap1, Ppie, Jun, Cops9, Psmc2, RGD1563521, Timcc, Ndufa10l1, Ppa1, Atg16l1, Baz1a, Tnc, Arpc1a, Ndufb8, Fmc1, Atp5po, Fbxw5, Comtd1, Mrpl9, Wtap, Lyar, Emg1, Gbe1, Tmem223,
Cggbp1, Ccdc12, Slc9a3, Gmfg, Pmpca, Atg101, Babam2, Tmem50a, Upp1, Grpel1, Mgmt, Nlgn2, Uxt, Memo1, Eef1b2, Glycam1, Actl6a, Nfe2l2, Dph3, Ube2j2, Pnpt1, Med21, Rpl35a, Dis3l, Psmb7,
Ndufa5, Tmem208, Pgap6, Psme1, Anapc11, Psmd6, Eif2s2, Rpl39, Psmd13, Hspe1, Mrpl32, Samd9, Rarres2, Nap1l4, Mrps33, LOC685548, Dctpp1, Rrm1, Sdf2l1, Tm9sf2, Popdc2, Rps10, Atp5mc2, Mpdu1, Prap1
